Organism: Homo sapiens
Source: Enrichr library LINCS L1000 Chem Pert
Set type: genes differentially expressed after treatment with a drug or compound
Resource: https://clue.io/

Up-regulated or higher (29):
- AARS1 (alanyl-tRNA synthetase 1)
- ASNS (asparagine synthetase (glutamine-hydrolyzing))
- NUPR1 (nuclear protein 1, transcriptional regulator)
- PYCR1 (pyrroline-5-carboxylate reductase 1)
- ACLY (ATP citrate lyase)
- MCOLN1 (mucolipin TRP cation channel 1)
- AKR1C2 (aldo-keto reductase family 1 member C2)
- SCD (stearoyl-CoA desaturase)
- HMOX1 (heme oxygenase 1)
- ANGPT1 (angiopoietin 1)
- MSMO1 (methylsterol monooxygenase 1)
- TRIB3 (tribbles pseudokinase 3)
- HSPA1A (heat shock protein family A (Hsp70) member 1A)
- SLC2A3 (solute carrier family 2 member 3)
- HMGCS1 (3-hydroxy-3-methylglutaryl-CoA synthase 1)
- RHOQ (ras homolog family member Q)
- AKR1C1 (aldo-keto reductase family 1 member C1)
- TSPAN8 (tetraspanin 8)
- NEFL (neurofilament light chain)
- CYP51A1 (cytochrome P450 family 51 subfamily A member 1)
- INSIG1 (insulin induced gene 1)
- CADM1 (cell adhesion molecule 1)
- FAM30A (family with sequence similarity 30 member A)
- SQLE (squalene epoxidase)
- NPRL2 (NPR2 like, GATOR1 complex subunit)
- NTS (neurotensin)
- FDFT1 (farnesyl-diphosphate farnesyltransferase 1)
- ATF4 (activating transcription factor 4)
- EPAS1 (endothelial PAS domain protein 1)

Down-regulated or lower (24):
ADRB2, ALOX5AP, ARHGDIB, BCHE, CCN2, CDKN2C, COL6A1, CXCL8, DLD, ESR1, LYPD1, MYBL1, PHLDA2, PODXL, PPIF, PSIP1, PYCARD, RASA1, RUBCNL, SRGN, SUB1, TMEM255A, TOP2A, TWF1

Set: LJP005 MDAMB231 24H-neratinib-3.33
